Promethazine-113 mg/kg in Saline-Rat-Liver-0.25d
Rattus norvegicus, Enrichr library DrugMatrix

Set type: genes differentially expressed in rat or human cells and tissues after a compound
Resource: https://ntp.niehs.nih.gov/drugmatrix/

Up-regulated or higher (289):
Tmed9, Ppcs, Asgr1, Nqo1, Nr0b2, Cyp3a23-3a1, Adh1c, Lamtor2, Cyp3a18, Osbpl9, Clu, Lamp2, Ppp2r5e, Pfkfb1, Nr1h3, Nrbp2, Eif3h, Lipc, Prodh1, Ebpl, Tpsb2, Fam111a, Fh, Ethe1, Rps5,
Pgrmc1, Rps19, Selenbp1, Rps10, Ca5a, Ppif, Bnip3l, Fmo3, Rpl18, Eif2s2, Agt, Tsku, Gdi2, Gnmt, Lgals8, Nfib, Itih3, Pon2, Stap2, Ndufv2, Rmnd5a, Dpyd, Emc3, Slc7a7, Sec11a,
Hspa8, Fgb, Hadhb, Snrnp25, Eef2, Dgat2, Ssr3, Insig2, Nt5e, As3mt, Ctsh, Pah, Hprt1, Atp5f1d, Plau, Eif4a1, Sod1, Atp5po, Hadh, Lcat, Cpt1a, Prxl2b, Rmdn3, Npm1, Ang,
Gamt, Acaa1b, F10, C4bpb, Pck1, Tpt1, Uox, Nifk, Mtch2, Arg1, Cyp2c11, Adi1, Mrpl11, Galnt11, Tmem38b, Gc, Fah, Canx, Rpl6, Icam1, Rpl29, Polg2, Acp2, Rack1, Atp5mc1,
Marchf6, Tfrc, Exosc5, Hmgcr, Rpl10, C1qbp, Cideb, Kdelr2, Tmed2, Serpina11, Cisd1, Gk, Rps11, Ctsl, Rdh16, F5, Tmem150a, Azgp1, Xirp1, Tardbp, Hspa5, Nop53, Pcbp1, Ccdc47, Ak3,
Vegfa, Klf9, Ndel1, Mgst1, Ndufa5, Nme2, Psmd6, Retreg1, Rpl32, Abcb11, Lamp1, Spp2, Atp5pb, Tmbim6, Smim14, Stbd1, Alas1, Psmc1, Sdhd, Pxmp2, Manf, Rps6, Mrps35, Hp, Dazap1,
Uqcrc2, Cldn3, Apoa1, Ca3, Plbd2, Echs1, Avpr1a, Adhfe1, Fth1, Acta2, Mat1a, Mpnd, Mxd4, Ahcy, Atp5f1c, Pdia4, Nit1, Tat, Fbp1, Lrpprc, Timm8a1, LOC679725, Ptgis, Timm13, Mcee,
Cnn3, Psma5, Cox7b, Myd88, Rps8, Tusc3, Hsd17b2, Gne, Oaf, Timm23, Sdf4, Ssr2, Prkd3, Hspb8, Dnaja2, Micos10, Tubb4b, Secisbp2l, Lamtor1, Mrfap1, Decr1, Etf1, Snrpel1, Gch1, Slc25a3,
Ndufa3, Gjb1, Vdac2, Wbp1l, Dmgdh, Sephs2, Pon1, Vtn, Chchd3, Ppp4r3a, Paics, Cdh1, Clta, P4hb, Rad23b, Selenop, Apoo, Enpp2, Hmgn1, Etfb, Zfp354a, Esd, Cyp1a2, Rrbp1, Rab5if,
Mrnip, Msmo1, Ephx1, Pold4, Psmc5, Proc, Aspg, Stat2, Ugt2b15, Ftcd, Upb1, RGD1565889, Ehhadh, Slc22a1, Cycs, Orm1, Akr1c14, Fbxw5, Cyb5a, Tm9sf2, Psma1, Myo1b, Usp2, Eif5, Slc37a4,
Psmd5, Ndufs2, Hmgcs1, Rps3a, Pdia3, Cbs, Hsd17b12, Cpn1, Pts, Slc25a10, Vmp1, Idi1, Fabp7, Rida, Fabp1, Mtss1, Ndufb5, Stard10, Chpt1, Puf60, Cox5a, Mfsd2a, Sult1a1, Acadl, Tm4sf4,
Sult2a1, Psmd2, Fmo5, Hmgb1, Rpl10a, Trir, Immt, Cyp2c6, Dio1, Rpsa, Rbm8a, Cyp7a1, C10h5orf15, Akap4

Down-regulated or lower (311):
Aadac, Acaa2, Acadm, Acat1, Acly, Acox2, Acsl4, Adipor2, Adora3, Adtrp, Agxt2, Aif1, Akr7a3, Alad, Alas2, Alb, Aldh3a2, Amacr, Ammecr1l, Anp32a, Apoa2, Apoa5, Asb8, Atp5f1a, Atp5mc3,
Atp5mf, Baat, Babam2, Banf1, Bcap31, Bckdhb, C13h1orf115, C18h18orf32, C1h11orf58, C1qc, C3, C4bpa, C5h1orf210, C5l1, C9, Carhsp1, Cavin3, Ccdc126, Ccl6, Ccs, Cd74, Cd99l2, Cdc42, Cdip1, Cdo1,
Ces1c, Ces1e, Cfi, Chmp5, Churc1, Clpx, Cmc1, Cope, Cops4, Cops9, Copz1, Cox14, Cp, Cpb2, Crem, Crym, Csad, Cth, Ctsc, Cxcl9, Cyp2a2, Cyp2c22, Cyp2e1, Cyp2f4, Cyp2u1,
Ddc, Ddx42, Depp1, Dhrs1, Dhrs3, Dhtkd1, Dlc1, Dmap1, Dnajc15, Dnase1l3, Dnpep, Dpys, Dstn, Dus1l, Echdc1, Eci3, Eef1b2, Egfr, Ei24, Emc10, Enpep, Erlin1, Fads1, Fahd2a, Fam98a,
Fasn, Fbxo9, Fcna, Fetub, Fkbp1a, Flna, Fmo1, Furin, G0s2, Gars1, Gbe1, Gck, Gda, Gldc, Glod5, Glul, Glyatl2, Gnb1, Grn, Gsr, Gsta2, Gstm1, Gsta3, H1f0, Hacl1, Hao2,
Havcr1, Herpud1, Hmga2, Hnrnpm, Hpn, Hrg, Hsd17b6, HSD3B, Hspe1, Iah1, Ibsp, Inhbe, Inmt, Isca2, Itm2c, Ivd, Jade1, Jkamp, Kat2b, Kcna2, Pnp, Klkb1, Kynu, LOC100910973, LOC120101643,
Lsr, Map2k5, Masp2, Mat2b, Mbl1, Mcrip2, Med11, Mgat4b, Mgmt, Mrpl16, Mrpl28, Mrps16, Mrps25, Mrps33, Mrps5, Mrps7, Mtarc1, Mtarc2, Nap1l4, Naxd, Naxe, Ncl-ps1, Ndufb11, Ndufb8, Nedd4,
Nedd8, Nlgn2, Npc2, Nptxr, Nr1h4, Nrep, Numb, Oas1k, Osgin1, Pabir1, Pacc1, Papss2, Pccb, Pdcd6ip, Pdia5, Pdrg1, Pecr, Pemt, Pet100, Pgp, Pigr, Pip4p1, Pitpnb, Pklr, Plg,
Plpp3, Pmpca, Pmvk, Popdc2, Ppa1, Pqbp1, Prdx4, Prelid1, Prkci, Prph, Prpsap2, Psmb10, Psmb7, Psmd13, Psmd4, Psme1, Ptcd3, Rab11a, Ran, Rarres2, Rars2, Rbbp7, Rbis, Rbm25l1, Rbp1,
Reep6, Retsat, Rexo2, RGD1565157, Rnf10, Rnf139, Rnls, Rnpep, Rpl12, Rpl23, Rpl39, Rps20, RT1-Da, Sap18, Sat2, Sdf2l1, Selenof, Serp1, Serpina10, Serpina3c, Serpina3m, Serpina3n, Serpind1, Sert1, Sgta,
Shfl, Shmt2, Slc10a1, Slc22a18, Slc22a7, Slc25a30, Slc2a2, Slc38a3, Slc6a13, Slpi, Smad5, Snw1, Socs2, Sparc, Sptbn1, Srd5a1, Srrm2, Srsf5, St3gal6, Stac3, Stmp1, SULT1C1, Sult1e1, Supt16h, Tacr1,
Tbca, Tcea3, Tcp1, Timm10, Tmed7, Tmem14c, Tmem167b, Tmem205, Tmem223, Tmem256, Tmem50a, Tmem51, Tnfrsf9, Tnip1, Tprg1l, Trappc12, Tsc22d1, Tst, Ttc19, Tuba1b, Txn1, Txnip, Tyrobp, Ube2l6, Ufsp2,
Ung, Uqcrh, Urah, Use1, Usp18, Vrk3, Yrdc, Ythdf3, Zfand6, Zfp36l1
